Organism: Homo sapiens
Source: Harmonizome dataset Carcinogenome Chemical Perturbation Carcinogenicity Signatures
Set type: small molecule perturbation
Association: gene-small molecule perturbation associations by differential expression of gene following small molecule perturbation
Measurement: gene expression by L1000 assay

Increased expression (18):
NOTCH1, EAPP, ABCC5, PAF1, EVL, CHN1, KCNK1, ZNF589, GPER1, EPN2, GPATCH8, GADD45A, CIAO3, SNAP25, PPARG, CDK4, MOK, EPHA3

Decreased expression (11):
DHRS7, NT5DC2, ST6GALNAC2, LSM5, CCNB2, RNF167, PCNA, LDHD, CNDP2, OXA1L, EIF5

Set: CRCGN014_HEPG2_24H:G10
UnTrt perturbation at 24 h in HEPG2 (Carcinogenome)
